LJP006 SKBR3 3H-KIN001-043-3.33
Homo sapiens, Enrichr library LINCS L1000 Chem Pert

Set type: genes differentially expressed after treatment with a drug or compound
Resource: https://clue.io/

Up-regulated or higher (50):
ADO, ALDH1A2, AMIGO2, ANGPT1, ATIC, BHLHE40, CCL19, CCL2, CCND1, CH25H, COL4A3, CSNK1E, CTSK, CXCL14, CYTH1, DDIT4, DMBT1, DPT, EXOSC4, EZR, FHL1, FOLR1, FZD7, GSTP1, GUCY1A1,
HEPH, HPGD, IFITM1, IGHM, LDHB, MEIS3P1, MS4A1, PROCR, PTGER4, PTP4A1, RAMP1, RRS1, RUNX3, SCUBE2, SEMA3C, SH3BGRL, SIK1, SPINK1, SRC, TESC, TFF1, TFPI2, TGFBI, TIPARP, VCAN

Down-regulated or lower (48):
- NCF4 (neutrophil cytosolic factor 4)
- BBOX1 (gamma-butyrobetaine hydroxylase 1)
- FCGR2A (Fc gamma receptor IIa)
- ESR1 (estrogen receptor 1)
- C1orf115 (chromosome 1 open reading frame 115)
- TSPAN12 (tetraspanin 12)
- MSLN (mesothelin)
- RAB13 (RAB13, member RAS oncogene family)
- CHST15 (carbohydrate sulfotransferase 15)
- GALNT1 (polypeptide N-acetylgalactosaminyltransferase 1)
- PECAM1 (platelet and endothelial cell adhesion molecule 1)
- HECA (HECA ribonucleoprotein granule regulator)
- SELENOP (selenoprotein P)
- HEBP2 (heme binding protein 2)
- HSPA1A (heat shock protein family A (Hsp70) member 1A)
- LCN2 (lipocalin 2)
- TXNIP (thioredoxin interacting protein)
- WT1 (WT1 transcription factor)
- PODXL (podocalyxin like)
- SATB1 (SATB homeobox 1)
- MUC16 (mucin 16, cell surface associated)
- AZU1 (azurocidin 1)
- IGLL1 (immunoglobulin lambda like polypeptide 1)
- CP (ceruloplasmin)
- HBB (hemoglobin subunit beta)
- CLDN10 (claudin 10)
- CD93 (CD93 molecule)
- SORL1 (sortilin related receptor 1)
- ANPEP (alanyl aminopeptidase, membrane)
- MSRB1 (methionine sulfoxide reductase B1)
- C5AR1 (complement C5a receptor 1)
- CLEC11A (C-type lectin domain containing 11A)
- ARID5B (AT-rich interaction domain 5B)
- SPON1 (spondin 1)
- ACSL1 (acyl-CoA synthetase long chain family member 1)
- CDK14 (cyclin dependent kinase 14)
- ENPEP (glutamyl aminopeptidase)
- TNFSF10 (TNF superfamily member 10)
- TACSTD2 (tumor associated calcium signal transducer 2)
- IDH2 (isocitrate dehydrogenase (NADP(+)) 2)
- PTX3 (pentraxin 3)
- PDZK1IP1 (PDZK1 interacting protein 1)
- GRB7 (growth factor receptor bound protein 7)
- SCGB2A1 (secretoglobin family 2A member 1)
- ASS1 (argininosuccinate synthase 1)
- ALOX5 (arachidonate 5-lipoxygenase)
- BCL6 (BCL6 transcription repressor)
- SCGB1D2 (secretoglobin family 1D member 2)
